Organism: Homo sapiens
Source: Harmonizome dataset Tahoe Therapeutics Tahoe 100M Perturbation Atlas
Set type: drug perturbation
Association: gene-drug perturbation associations by differential expression of gene following drug perturbation
Measurement: gene expression by RNA-seq

Increased expression (100):
- LGR5 (leucine rich repeat containing G protein-coupled receptor 5)
- CALB1 (calbindin 1)
- LMO7 (LIM domain 7)
- PABPC1 (poly(A) binding protein cytoplasmic 1)
- AKAP13 (A-kinase anchoring protein 13)
- EZR (ezrin)
- SRRM2 (serine/arginine repetitive matrix 2)
- DSPP (dentin sialophosphoprotein)
- THSD4 (thrombospondin type 1 domain containing 4)
- P3H2 (prolyl 3-hydroxylase 2)
- CCNL1 (cyclin L1)
- FLNB (filamin B)
- RBM25 (RNA binding motif protein 25)
- MSI2 (musashi RNA binding protein 2)
- MYOF (myoferlin)
- CDC42BPA (CDC42 binding protein kinase alpha)
- OXSR1 (oxidative stress responsive kinase 1)
- PPFIBP1 (PPFIB scaffold protein 1)
- SLCO1B3 (solute carrier organic anion transporter family member 1B3)
- IL1RAPL1 (interleukin 1 receptor accessory protein like 1)
- MAML2 (mastermind like transcriptional coactivator 2)
- ARIH1 (ariadne RBR E3 ubiquitin protein ligase 1)
- F3 (coagulation factor III, tissue factor)
- GCNT3 (glucosaminyl (N-acetyl) transferase 3, mucin type)
- FAT1 (FAT atypical cadherin 1)
- POTEF (POTE ankyrin domain family member F)
- ZCCHC7 (zinc finger CCHC-type containing 7)
- TBC1D8 (TBC1 domain family member 8)
- PPP3CA (protein phosphatase 3 catalytic subunit alpha)
- PCBP2 (poly(rC) binding protein 2)
- ZC3HAV1 (zinc finger CCCH-type containing, antiviral 1)
- P4HA1 (prolyl 4-hydroxylase subunit alpha 1)
- PTPRB (protein tyrosine phosphatase receptor type B)
- LAMA4 (laminin subunit alpha 4)
- PTBP3 (polypyrimidine tract binding protein 3)
- NRDC (nardilysin convertase)
- CEMIP (cell migration inducing hyaluronidase 1)
- TMF1 (TATA element modulatory factor 1)
- SFPQ (splicing factor proline and glutamine rich)
- TTC3 (tetratricopeptide repeat domain 3)
- ARF4 (ARF GTPase 4)
- CLDN4 (claudin 4)
- IQGAP2 (IQ motif containing GTPase activating protein 2)
- SH3D19 (SH3 domain containing 19)
- BRD2 (bromodomain containing 2)
- PDLIM5 (PDZ and LIM domain 5)
- NCOR2 (nuclear receptor corepressor 2)
- ANO1 (anoctamin 1)
- HNRNPA1 (heterogeneous nuclear ribonucleoprotein A1)
- RPL21 (ribosomal protein L21)
- GPBP1 (GC-rich promoter binding protein 1)
- PLAC8 (placenta associated 8)
- VEGFA (vascular endothelial growth factor A)
- SETD5 (SET domain containing 5)
- EPB41L1 (erythrocyte membrane protein band 4.1 like 1)
- PTK2 (protein tyrosine kinase 2)
- NAB1 (NGFI-A binding protein 1)
- UBR2 (ubiquitin protein ligase E3 component n-recognin 2)
- BPTF (bromodomain PHD finger transcription factor)
- DGKD (diacylglycerol kinase delta)
- EIF4G1 (eukaryotic translation initiation factor 4 gamma 1)
- AOPEP (aminopeptidase O (putative))
- PHLDA1 (pleckstrin homology like domain family A member 1)
- PIBF1 (progesterone immunomodulatory binding factor 1)
- AKAP9 (A-kinase anchoring protein 9)
- SLTM (SAFB like transcription modulator)
- ANKRD17 (ankyrin repeat domain 17)
- PAG1 (phosphoprotein membrane anchor with glycosphingolipid microdomains 1)
- LOC102724023 (glutamine amidotransferase class 1 domain containing 3B)
- ANXA11 (annexin A11)
- EPHA2 (EPH receptor A2)
- SLCO1B3-SLCO1B7 (SLCO1B3-SLCO1B7 readthrough)
- SLK (STE20 like kinase)
- CAV2 (caveolin 2)
- PPARG (peroxisome proliferator activated receptor gamma)
- TJP1 (tight junction protein 1)
- KTN1 (kinectin 1)
- NR4A1 (nuclear receptor subfamily 4 group A member 1)
- SULF2 (sulfatase 2)
- GOLGA4 (golgin A4)
- MPRIP (myosin phosphatase Rho interacting protein)
- KMT2C (lysine methyltransferase 2C)
- SEC31A (SEC31 homolog A, COPII component)
- SMCHD1 (structural maintenance of chromosomes flexible hinge domain containing 1)
- SMG1 (SMG1 nonsense mediated mRNA decay associated PI3K related kinase)
- MLEC (malectin)
- ELF3 (E74 like ETS transcription factor 3)
- RFX3 (regulatory factor X3)
- ASCC3 (activating signal cointegrator 1 complex subunit 3)
- RIN2 (Ras and Rab interactor 2)
- MTHFD1L (methylenetetrahydrofolate dehydrogenase (NADP+ dependent) 1 like)
- IGF2BP2 (insulin like growth factor 2 mRNA binding protein 2)
- FNBP4 (formin binding protein 4)
- SERBP1 (SERPINE1 mRNA binding protein 1)
- DYNC2I1 (dynein 2 intermediate chain 1)
- NPSR1 (neuropeptide S receptor 1)
- PHLPP1 (PH domain and leucine rich repeat protein phosphatase 1)
- CD9 (CD9 molecule)
- MYH14 (myosin heavy chain 14)
- TINAGL1 (tubulointerstitial nephritis antigen like 1)

Decreased expression (100):
HSPA5, TPT1, RPLP1, GAPDH, HSP90B1, ITGA2, PRELID2, RPLP0, RPS8, RPS24, PRSS3, RPL34, RPL26, PDE4D, RPL35A, CANX, CD55, RPL11, RPL23, RPL13A, RPS27A, RPS21, IMMP2L, SERINC5, HSPD1,
ABHD17C, KLF5, RPL12, EEF1A1, SEMA4B, ATXN1, ERO1A, CCSER1, HNRNPA2B1, NDRG1, TMTC2, KDM3A, TMSB10, RRBP1, SMYD3, MUC13, RPS23, HSP90AB1, AP3B1, RAP1B, RPL9, PPP2CA, RPL28, RPS6, RPL37A,
FHIT, SHROOM3, CXADR, ENO1, MLLT3, TNFRSF10B, KLF6, FUS, FRMD5, ZFAND3, RPS2, RPS20, SPTBN1, RPS15, TAX1BP1, RAD51B, FOXO1, EREG, RPS16, RPS19, RPLP2, NAMPT, RPS4X, TMEM45B, RPL32,
RPS25, RPL38, NAP1L1, FNDC3B, OGA, HSPA8, EXT1, LRRFIP1, HNRNPK, ASPH, HMGB2, PTMA, RNF145, EEF1B2, SERPINB1, ANTXR2, ST13, RPL14, RPL6, LOC112694756, HSP90AA1, RAD21, SAMD5, SENP5, NCOA7

Gene list: Vitamin K4_LoVo
Vitamin K4 perturbation in LoVo cell line (Tahoe Therapeutics)
